Organism: Homo sapiens
Source: Enrichr library LINCS L1000 Chem Pert
Set type: genes differentially expressed after treatment with a drug or compound
Resource: https://clue.io/

Up-regulated or higher (112):
ABI2 ADGRE5 ADH5 AGER ALOX5AP ALPK1 AOX1 APOE ARF6 ARHGEF17 ARID4B ARL4A ATP6V0E1 CAPG CASP6 CAV2 CCDC144A CCND2 CDKN2A CEP164 CEP68 CLCN7 CLU CNOT6 COG2
CRIPT CTTN CXCR4 DBI DDB2 DDX28 DGCR6L DPF2 DTNA EAF2 EI24 ELAVL2 ENC1 ENDOU ETV2 FSD1 FUBP1 GABRB3 GDF10 GOLGA2 GYG2 GYS1 H2BC8 HAVCR1 HBB
HTR5A HUNK HUS1 IGF1R IL16 IL22RA1 IQGAP1 ITCH ITGA4 ITGB1 ITPR1 KAT8 KAZN KCND3 KRT31 LDLRAP1 LHCGR LIN7A LOC145678 MAGOHB MAP2K2 MEIS3P1 MIA2 MTMR7 MYO1F
NBR1 NCR3 NPEPL1 NPHP4 NR4A3 OGFOD1 OR7A5 PGGT1B PKLR PLPBP PNP PPFIBP2 PPIA PPP2R5D PRPF18 PRR16 PSPH RAD50 REEP4 RPA1 RPA2 RREB1 RTN3 TAF4 TANC2
TBC1D1 TCP10L TNFAIP8 UBQLN2 XK YME1L1 ZNF821 ZNF83 ZWILCH ZWINT ZXDB ZXDC

Down-regulated or lower (73):
ABCF3, ACOT13, ACRV1, ACTB, AIMP2, AKR1C1, ALDH6A1, ALOX12, ANXA5, APAF1, ARMC9, ARMCX6, ARTN, ASB1, ASGR2, ATF4, ATP2B4, ATP6V1D, BABAM2, BAD, BAHD1, BLK, BMP1, CADM4, CASP10,
CASP3, CENPA, CENPM, CEP135, CES3, CHD3, CNTNAP1, DAXX, DEGS1, DNAJC1, DNPH1, DPY19L2P2, DSP, DTNB, DUSP3, DYNLL1, EGFR, ELK4, ELMO1, EPB41L1, ERG, ESS2, FEZ2, FKBP4, GAP43,
GFI1B, GM2A, GORASP2, H3C11, HCG4, HLTF, HROB, ICAM1, JMJD6, LAGE3, LOC644450, MYL9, NET1, NOP14-AS1, OXCT1, PPID, RPN1, SLC1A4, STAT5B, TFDP1, TIMM17B, TP53BP2, WASF3

Gene set: CPC014 MCF7 24H-bl-077-10.0
